Set: Vemurafenib_NCI-H1573
Species: Homo sapiens
Database: Harmonizome dataset Tahoe Therapeutics Tahoe 100M Perturbation Atlas
Description: Vemurafenib perturbation in NCI-H1573 cell line (Tahoe Therapeutics)
Set type: drug perturbation
Association: gene-drug perturbation associations by differential expression of gene following drug perturbation
Measurement: gene expression by RNA-seq

Increased expression (100):
- ERO1A (endoplasmic reticulum oxidoreductase 1 alpha)
- SLTM (SAFB like transcription modulator)
- FAM13A (family with sequence similarity 13 member A)
- EGFR (epidermal growth factor receptor)
- ELL2 (elongation factor for RNA polymerase II 2)
- SPAG9 (sperm associated antigen 9)
- ANO6 (anoctamin 6)
- CES1 (carboxylesterase 1)
- ARRDC3 (arrestin domain containing 3)
- TXNRD1 (thioredoxin reductase 1)
- RUNX1 (RUNX family transcription factor 1)
- NR3C1 (nuclear receptor subfamily 3 group C member 1)
- ADAM9 (ADAM metallopeptidase domain 9)
- SMAD3 (SMAD family member 3)
- NAMPT (nicotinamide phosphoribosyltransferase)
- AGO2 (argonaute RISC catalytic component 2)
- ZNF638 (zinc finger protein 638)
- HIVEP2 (HIVEP zinc finger 2)
- NGLY1 (N-glycanase 1)
- RICTOR (RPTOR independent companion of MTOR complex 2)
- PHLDA1 (pleckstrin homology like domain family A member 1)
- TBC1D22A (TBC1 domain family member 22A)
- SOD2 (superoxide dismutase 2)
- ITGA2 (integrin subunit alpha 2)
- SLC5A3 (solute carrier family 5 member 3)
- PAPOLA (poly(A) polymerase alpha)
- SEMA3C (semaphorin 3C)
- FHIP1A (FHF complex subunit HOOK interacting protein 1A)
- USP9X (ubiquitin specific peptidase 9 X-linked)
- ZNF292 (zinc finger protein 292)
- CEMIP (cell migration inducing hyaluronidase 1)
- HSPA8 (heat shock protein family A (Hsp70) member 8)
- KCNMA1 (potassium calcium-activated channel subfamily M alpha 1)
- MYOF (myoferlin)
- SMG1 (SMG1 nonsense mediated mRNA decay associated PI3K related kinase)
- RNF19A (ring finger protein 19A, RBR E3 ubiquitin protein ligase)
- TES (testin LIM domain protein)
- OGA (O-GlcNAcase)
- ZC3H11A (zinc finger CCCH-type containing 11A)
- SLC9D1 (solute carrier family 9 member D1)
- DTNA (dystrobrevin alpha)
- ATP13A3 (ATPase 13A3)
- NCKAP1 (NCK associated protein 1)
- OGT (O-linked N-acetylglucosamine (GlcNAc) transferase)
- BNIP3L (BCL2 interacting protein 3 like)
- ETS1 (ETS proto-oncogene 1, transcription factor)
- CPEB2 (cytoplasmic polyadenylation element binding protein 2)
- TMEM165 (transmembrane protein 165)
- RNF145 (ring finger protein 145)
- HELZ (helicase with zinc finger)
- LANCL2 (LanC like glutathione S-transferase 2)
- PUM2 (pumilio RNA binding family member 2)
- JMJD1C (jumonji domain containing 1C)
- SLC35F5 (solute carrier family 35 member F5)
- KDM2A (lysine demethylase 2A)
- DDX6 (DEAD-box helicase 6)
- GPAT3 (glycerol-3-phosphate acyltransferase 3)
- TSC22D2 (TSC22 domain family member 2)
- CYP24A1 (cytochrome P450 family 24 subfamily A member 1)
- MYO5B (myosin VB)
- EP300 (EP300 lysine acetyltransferase)
- GLS2 (glutaminase 2)
- DSCAM (DS cell adhesion molecule)
- UBA6 (ubiquitin like modifier activating enzyme 6)
- USP34 (ubiquitin specific peptidase 34)
- ARGLU1 (arginine and glutamate rich 1)
- NFKB1 (nuclear factor kappa B subunit 1)
- RBM39 (RNA binding motif protein 39)
- GCLC (glutamate-cysteine ligase catalytic subunit)
- YTHDC1 (YTH N6-methyladenosine RNA binding protein C1)
- ZBTB1 (zinc finger and BTB domain containing 1)
- USP53 (ubiquitin specific peptidase 53)
- ARHGEF12 (Rho guanine nucleotide exchange factor 12)
- MYO1B (myosin IB)
- JAK1 (Janus kinase 1)
- MKI67 (marker of proliferation Ki-67)
- CUL4A (cullin 4A)
- UBE2D3 (ubiquitin conjugating enzyme E2 D3)
- ABTB2 (ankyrin repeat and BTB domain containing 2)
- LYST (lysosomal trafficking regulator)
- MXI1 (MAX interactor 1, dimerization protein)
- RNF213 (ring finger protein 213)
- PRELID2 (PRELI domain containing 2)
- FNIP1 (folliculin interacting protein 1)
- SUCO (SUN domain containing ossification factor)
- KANSL1 (KAT8 regulatory NSL complex subunit 1)
- GRB10 (growth factor receptor bound protein 10)
- BTAF1 (B-TFIID TATA-box binding protein associated factor 1)
- AFF1 (ALF transcription elongation factor 1)
- DENND4A (DENN domain containing 4A)
- KMT5B (lysine methyltransferase 5B)
- KIAA1217 (KIAA1217)
- YEATS2 (YEATS domain containing 2)
- HBP1 (HMG-box transcription factor 1)
- CYLD (CYLD lysine 63 deubiquitinase)
- P4HA1 (prolyl 4-hydroxylase subunit alpha 1)
- FTH1 (ferritin heavy chain 1)
- PPP6R3 (protein phosphatase 6 regulatory subunit 3)
- CSNK1A1 (casein kinase 1 alpha 1)
- PYGL (glycogen phosphorylase L)

Decreased expression (100):
TMSB10, GAPDH, PTMA, ACTG1, PTPRM, CEACAM6, S100A10, ASPH, CST3, TPT1, EGR1, FTL, RPL35A, THSD4, PKM, MCL1, AKR1C1, IFI6, KRT7, EFNA5, CEACAM5, MYL12A, INTS6, CAV1, RPS24,
RPLP1, RPL37A, RPS25, KRT18, AREG, SHANK2, RPL31, CALM1, ENO1, S100A11, CCND1, HLA-B, PHLDB2, TPM4, HSP90AA1, SEC61G, RPL34, HSPA5, SLC38A1, CXCL8, CUX1, LPP, B2M, RPS27A, S100A9,
VCL, PATJ, RPS29, PITPNC1, S100P, KPNB1, ANXA2, IER3, KRT8, RPL11, STC1, RPS8, S100A6, RPS23, YWHAB, RPS27, ZMYND8, RPS6, FBXO11, MAML3, RPL37, IGFBP5, RPS3, FLNB, AGAP1,
RPL19, BAIAP2L1, KRT19, RPL23, GNPDA1, RPLP2, RPS19, CD55, ATP1B1, SCD, HSP90B1, NR4A1, SCEL, ABCC3, SLC38A2, ZSWIM6, PDE4D, LRP1B, WSB1, TNS3, AHNAK, PPIB, MYO1D, TRIM56, CTSL
